Organism: Homo sapiens
Source: Harmonizome dataset CMAP Signatures of Differentially Expressed Genes for Small Molecules
Set type: small molecule perturbation
Association: gene-small molecule associations by differential expression of gene following small molecule perturbation
Measurement: gene expression by microarray

Increased expression (98):
TPM3 C8ORF60 PRDX2 EGR1 BDKRB1 RASSF2 KCTD17 UPK3A INO80D GPR50 CDKN1C LINC00597 SAMD9 RBBP9 NECTIN1 TSC22D4 FSCN1 PLXNB3 STYK1 COL7A1 KCND3 INKA2 TPK1 PLXDC1 RPS3A
RHBDD3 KRT15 NDN TLN1 MLXIP DGCR2 KHDRBS2 GLS CLBA1 PCDH1 TMEM212 PML GAS7 CYB5A VCX2 SHFL KLHL22 PPARD SLC38A7 BGN KIAA1549L SPN TESMIN FAP TKTL1
SPDEF UPK3B SPOCK3 FRMD1 IDUA TFDP3 SIRT4 CTSZ KRT83 ZNF771 CD48 MAP3K8 SLC24A2 FRMD4B MID1 GPR153 TYMP LMAN1 AHNAK MIER2 LZTS1 PCNX1 XYLT1 FST CEP164
VIPR2 ELL UNC13A LHX2 SPTB MRTFA OR1E1 CALB2 MC2R AHNAK2 SDC2 ADAMTS5 DGAT1 MDFI SLC2A9 TCF3 FGF4 PTPN21 TM4SF5 JMJD6 DNASE1 UNC5B TNS1

Decreased expression (98):
- SNAPC2 (small nuclear RNA activating complex polypeptide 2)
- ACSF2 (acyl-CoA synthetase family member 2)
- EML4 (EMAP like 4)
- PRKAB2 (protein kinase AMP-activated non-catalytic subunit beta 2)
- ZBTB48 (zinc finger and BTB domain containing 48)
- XRCC2 (X-ray repair cross complementing 2)
- ZNHIT2 (zinc finger HIT-type containing 2)
- GPX2 (glutathione peroxidase 2)
- CPTP (ceramide-1-phosphate transfer protein)
- ASB9 (ankyrin repeat and SOCS box containing 9)
- VAX2 (ventral anterior homeobox 2)
- TBC1D17 (TBC1 domain family member 17)
- MAGEF1 (MAGE family member F1)
- SLC8B1 (solute carrier family 8 member B1)
- SPINK5 (serine peptidase inhibitor Kazal type 5)
- PTPN9 (protein tyrosine phosphatase non-receptor type 9)
- LYRM9 (LYR motif containing 9)
- SLC44A1 (solute carrier family 44 member 1)
- PER3 (period circadian regulator 3)
- PRELID3A (PRELI domain containing 3A)
- PMEL (premelanosome protein)
- ITPKB (inositol-trisphosphate 3-kinase B)
- C5AR2 (complement C5a receptor 2)
- DDX31 (DEAD-box helicase 31)
- GPRASP1 (G protein-coupled receptor associated sorting protein 1)
- WDR76 (WD repeat domain 76)
- PTK6 (protein tyrosine kinase 6)
- RWDD3 (RWD domain containing 3)
- SPON2 (spondin 2)
- ZNF271P (zinc finger protein 271, pseudogene)
- IRAK4 (interleukin 1 receptor associated kinase 4)
- DNMT3A (DNA methyltransferase 3 alpha)
- LOC202181
- MATCAP2 (microtubule associated tyrosine carboxypeptidase 2)
- ZBTB6 (zinc finger and BTB domain containing 6)
- ZSCAN26 (zinc finger and SCAN domain containing 26)
- BTBD7 (BTB domain containing 7)
- DOK1 (docking protein 1)
- H1-3 (H1.3 linker histone, cluster member)
- C2CD2 (C2 calcium dependent domain containing 2)
- STAG3L1 (STAG3 cohesin complex component like 1 (pseudogene))
- IFT140 (intraflagellar transport 140)
- CATSPERZ (catsper channel auxiliary subunit zeta)
- CLSPN (claspin)
- ARRB2 (arrestin beta 2)
- RNPEPL1 (arginyl aminopeptidase like 1)
- ARID3B (AT-rich interaction domain 3B)
- CPAP (centrosome assembly and centriole elongation protein)
- GUSBP3 (GUSB pseudogene 3)
- DNAJC12 (DnaJ heat shock protein family (Hsp40) member C12)
- GINS4 (GINS complex subunit 4)
- CD83 (CD83 molecule)
- TESC (tescalcin)
- SLC38A12 (solute carrier family 38 member 12)
- BTF3P12 (basic transcription factor 3 pseudogene 12)
- GPRIN2 (G protein regulated inducer of neurite outgrowth 2)
- MAST3 (microtubule associated serine/threonine kinase 3)
- NABP2 (nucleic acid binding protein 2)
- PLEKHB1 (pleckstrin homology domain containing B1)
- ALKBH4 (alkB homolog 4, lysine demethylase)
- TIMM50 (translocase of inner mitochondrial membrane 50)
- KLF11 (KLF transcription factor 11)
- RNF122 (ring finger protein 122)
- PRRG4 (proline rich and Gla domain 4)
- TSPYL2 (TSPY like 2)
- FBXO2 (F-box protein 2)
- PCDHB13 (protocadherin beta 13)
- BCL11B (BCL11 transcription factor B)
- LZTR1 (leucine zipper like post translational regulator 1)
- KLF3 (KLF transcription factor 3)
- SLC12A8 (solute carrier family 12 member 8)
- TRMT13 (tRNA methyltransferase 13)
- TRIM25 (tripartite motif containing 25)
- ZNF226 (zinc finger protein 226)
- RFTN1 (raftlin, lipid raft linker 1)
- EPB41L5 (erythrocyte membrane protein band 4.1 like 5)
- CCP110 (centriolar coiled-coil protein 110)
- OLFML3 (olfactomedin like 3)
- DFFB (DNA fragmentation factor subunit beta)
- NFE2L3 (NFE2 like bZIP transcription factor 3)
- RABL6 (RAB, member RAS oncogene family like 6)
- SP1 (Sp1 transcription factor)
- GTF2I (general transcription factor IIi)
- CHML (CHM like Rab escort protein)
- NLRX1 (NLR family member X1)
- CINP (cyclin dependent kinase 2 interacting protein)
- FKBP5 (FKBP prolyl isomerase 5)
- CCZ1B (CCZ1B vacuolar protein trafficking and biogenesis associated)
- APBB3 (amyloid beta precursor protein binding family B member 3)
- ACADSB (acyl-CoA dehydrogenase short/branched chain)
- SUZ12P1 (SUZ12 pseudogene 1)
- GLB1L2 (galactosidase beta 1 like 2)
- ZNF573 (zinc finger protein 573)
- DTX4 (deltex E3 ubiquitin ligase 4)
- GNA13 (G protein subunit alpha 13)
- ALOX12P2 (arachidonate 12-lipoxygenase pseudogene 2)
- ZNF652 (zinc finger protein 652)
- PLEKHO2 (pleckstrin homology domain containing O2)

Gene set: dilazep-2294
